# Balsalazide (sodium hydrate)_COLO 205

Organism: Homo sapiens
Source: Harmonizome dataset Tahoe Therapeutics Tahoe 100M Perturbation Atlas
Set type: drug perturbation
Association: gene-drug perturbation associations by differential expression of gene following drug perturbation
Measurement: gene expression by RNA-seq

Balsalazide (sodium hydrate) perturbation in COLO 205 cell line (Tahoe Therapeutics)

Increased expression (100):
LMO7, DNAJC15, SPTBN1, LRCH1, SMAD3, MACC1, ITGA6, RUNX1, MLPH, ATP10B, VEGFA, CYP3A5, ABHD2, EPSTI1, SH3PXD2A, MYO1E, TOX3, FAT1, SRRM2, SLC12A2, TCF7L2, MSI2, DST, SYNE2, MBNL2,
RBM47, ZMYND8, ARHGAP26, SORBS1, CEMIP, PADI1, TRIM2, RNF43, MECOM, FOS, XDH, MYH9, SNTB1, KIAA1217, DUSP16, MGAT5, PRSS3, KIF16B, YAP1, TMC5, CDHR2, PDZD8, CREB3L2, PRSS22, AFF1,
ALPK1, PROX1, SAMD4A, HIVEP2, ETV6, NEBL, FNIP2, ZNRF3, B4GALT5, BHLHE40, IL20RA, PTBP3, TJP2, MAP3K20, SPATA6L, ABCA1, GAREM1, CCNL1, DHFR, UTY, CEMIP2, ACSL5, STK24, MYO5B, CORIN,
CHST15, CATSPERB, PARP9, FAM120A, TMEM62, EPHB2, SLK, NCOR2, MAN1A1, MAP2K6, MACF1, ESYT2, UBR1, ETNK1, FOSL2, RASSF6, TRAK1, ARHGEF10L, KLF3, MYO10, TC2N, MEIS2, ARGLU1, PELI1, EGFR

Decreased expression (100):
- TPT1 (tumor protein, translationally-controlled 1)
- HSPA5 (heat shock protein family A (Hsp70) member 5)
- GAPDH (glyceraldehyde-3-phosphate dehydrogenase)
- PTMA (prothymosin alpha)
- B2M (beta-2-microglobulin)
- INTS6 (integrator complex subunit 6)
- HLA-B (major histocompatibility complex, class I, B)
- VCL (vinculin)
- HSP90B1 (heat shock protein 90 beta family member 1)
- RPL35A (ribosomal protein L35a)
- IFI6 (interferon alpha inducible protein 6)
- SQSTM1 (sequestosome 1)
- ANKRD10 (ankyrin repeat domain 10)
- PLSCR2 (phospholipid scramblase 2)
- FTL (ferritin light chain)
- PHF3 (PHD finger protein 3)
- PERP (p53 apoptosis effector related to PMP22)
- ANXA2 (annexin A2)
- RPL34 (ribosomal protein L34)
- TM4SF1 (transmembrane 4 L six family member 1)
- LYZ (lysozyme)
- RPS6 (ribosomal protein S6)
- XAF1 (XIAP associated factor 1)
- AHI1 (Abelson helper integration site 1)
- TMSB10 (thymosin beta 10)
- AREG (amphiregulin)
- RAB7A (RAB7A, member RAS oncogene family)
- EIF1 (eukaryotic translation initiation factor 1)
- SP100 (SP100 nuclear body protein)
- RPS24 (ribosomal protein S24)
- DNAJC3 (DnaJ heat shock protein family (Hsp40) member C3)
- RPL7L1 (ribosomal protein L7 like 1)
- MUC20 (mucin 20, cell surface associated)
- RPS8 (ribosomal protein S8)
- RPL23 (ribosomal protein L23)
- PABPC1 (poly(A) binding protein cytoplasmic 1)
- MORF4L2 (mortality factor 4 like 2)
- CANX (calnexin)
- ACTG1 (actin gamma 1)
- GOLGB1 (golgin B1)
- TM4SF19 (transmembrane 4 L six family member 19)
- RPLP1 (ribosomal protein lateral stalk subunit P1)
- HLA-E (major histocompatibility complex, class I, E)
- MAP7 (microtubule associated protein 7)
- C6orf132 (chromosome 6 open reading frame 132)
- MT2A (metallothionein 2A)
- LCN2 (lipocalin 2)
- HLA-C (major histocompatibility complex, class I, C)
- GCLC (glutamate-cysteine ligase catalytic subunit)
- HSP90AA1 (heat shock protein 90 alpha family class A member 1)
- ZSWIM6 (zinc finger SWIM-type containing 6)
- BTBD9 (BTB domain containing 9)
- TXNIP (thioredoxin interacting protein)
- TM9SF2 (transmembrane 9 superfamily member 2)
- RPL26 (ribosomal protein L26)
- RPL19 (ribosomal protein L19)
- S100A10 (S100 calcium binding protein A10)
- IFIT3 (interferon induced protein with tetratricopeptide repeats 3)
- GOLGA4 (golgin A4)
- NF1 (neurofibromin 1)
- EGR1 (early growth response 1)
- DDX5 (DEAD-box helicase 5)
- STAT1 (signal transducer and activator of transcription 1)
- SLC38A1 (solute carrier family 38 member 1)
- ANKHD1 (ankyrin repeat and KH domain containing 1)
- HSPH1 (heat shock protein family H (Hsp110) member 1)
- N4BP2L2 (NEDD4 binding protein 2 like 2)
- AP3B1 (adaptor related protein complex 3 subunit beta 1)
- RPL37A (ribosomal protein L37a)
- SEC31A (SEC31 homolog A, COPII component)
- POU2F2 (POU class 2 homeobox 2)
- GNAS (GNAS complex locus)
- RPL12 (ribosomal protein L12)
- PKM (pyruvate kinase M1/2)
- RSAD2 (radical S-adenosyl methionine domain containing 2)
- PRRC2C (proline rich coiled-coil 2C)
- UFM1 (ubiquitin fold modifier 1)
- RAB1A (RAB1A, member RAS oncogene family)
- CTNNA1 (catenin alpha 1)
- RRBP1 (ribosome binding protein 1)
- S100A6 (S100 calcium binding protein A6)
- PARP14 (poly(ADP-ribose) polymerase family member 14)
- RPLP0 (ribosomal protein lateral stalk subunit P0)
- IRS2 (insulin receptor substrate 2)
- RPL37 (ribosomal protein L37)
- ASH1L (ASH1 like histone lysine methyltransferase)
- HM13 (histocompatibility minor 13)
- RPL11 (ribosomal protein L11)
- EPCAM (epithelial cell adhesion molecule)
- NT5C3A (5'-nucleotidase, cytosolic IIIA)
- NUFIP2 (nuclear FMR1 interacting protein 2)
- KDM3A (lysine demethylase 3A)
- H3-3B (H3.3 histone B)
- HCN1 (hyperpolarization activated cyclic nucleotide gated potassium channel 1)
- RPL31 (ribosomal protein L31)
- NIPBL (NIPBL cohesin loading factor)
- TJP1 (tight junction protein 1)
- ARFGEF2 (ARF guanine nucleotide exchange factor 2)
- HNRNPA2B1 (heterogeneous nuclear ribonucleoprotein A2/B1)
- KPNB1 (karyopherin subunit beta 1)
